Organism: Homo sapiens
Source: Harmonizome dataset LINCS L1000 CMAP Signatures of Differentially Expressed Genes for Small Molecules
Set type: small molecule perturbation
Association: gene-small molecule associations by differential expression of gene following small molecule perturbation
Measurement: gene expression by L1000 assay

Increased expression (41):
ARHGAP29, BAG3, BZW2, COL9A3, CXCL14, CYP1B1, CYP51A1, DDIT4, DHCR24, DHCR7, EDNRB, FABP7, FADS1, FDPS, GATM, GNG11, HMGCR, HMGCS1, HOPX, HSD17B7, IDI1, INSIG1, LDLR, LPL, MGLL,
MSMO1, NFIB, NSDHL, PLPP3, PTGES, SC5D, SCD, SPINK5, SQLE, STOM, TFPI, THBD, TSPAN13, UGCG, WIPI1, XBP1

Decreased expression (15):
1060P11.3 CCL4 CD40 CXCL10 EIF5A H1-2 LBH LGALS3BP PCCB PFKP RARRES2 SCG5 SULF1 TRD UBE3C

Gene set: BRD-K18595892_1-{[2-(4-chlorophenyl)-5-methyl-1,3-oxazol-4-yl]methyl}-N-[2-(dipropylamino)ethyl]piperidine-4-carboxamide_HT29_6.0_h_10.0_um
